# LJP006 HA1E 24H-AZD-7762-0.37

Organism: Homo sapiens
Source: Enrichr library LINCS L1000 Chem Pert
Set type: genes differentially expressed after treatment with a drug or compound
Resource: https://clue.io/

Up-regulated or higher (110):
ABCG1 ATF3 BAX BCL6 BIRC3 BST2 BTG2 CD83 CDKN1A CEACAM1 CEBPB CHMP5 COCH CPM CXCL10 CXCL8 DDB2 DDX3Y DDX60 DENND2D DUSP14 DUSP2 EGR1 FDXR GADD45A
GCH1 GDF15 GOLGA8H H1-2 H2AC6 H2BC12 H2BC12L H2BC21 H2BC5 H2BC6 H2BC7 H2BC9 HERC5 HERC6 HLA-B HLA-C HLA-F HLA-G ICAM1 IER5 IFI27 IFI35 IFI44 IFI44L IFI6
IFIH1 IFIT1 IFIT2 IFIT3 IFITM1 IFITM2 IRF7 IRF9 ISG15 ISG20 JUNB KIF5C KRT17 KRT23 LAMP3 LGALS3BP LY6E MAFF MX1 MX2 NFKBIA NR4A3 OAS1 OAS2 OAS3
OASL PLSCR1 PMAIP1 PPP1R15A PRR15L PSMB8 RELB RGS2 RIGI RSAD2 RTP4 RUNX3 SAT1 SERPINA5 SESN1 SGK1 SNX11 STAT1 SYNGR2 TAP1 TESC TIMP1 TMEM140 TNFRSF10B TNFSF10
TOB1 TPSAB1 TPSB2 TRIM22 TYMP UBE2L6 USP18 WIF1 XAF1 ZMAT3

Down-regulated or lower (49):
- SEC23A (SEC23 homolog A, COPII component)
- GLIPR1 (GLI pathogenesis related 1)
- INSIG1 (insulin induced gene 1)
- PLBD1 (phospholipase B domain containing 1)
- SYNCRIP (synaptotagmin binding cytoplasmic RNA interacting protein)
- MFAP5 (microfibril associated protein 5)
- ZBED2 (zinc finger BED-type containing 2)
- ATP2B4 (ATPase plasma membrane Ca2+ transporting 4)
- TES (testin LIM domain protein)
- MAP1B (microtubule associated protein 1B)
- MBNL1 (muscleblind like splicing regulator 1)
- MT1F (metallothionein 1F)
- CALB1 (calbindin 1)
- RAP1GDS1 (Rap1 GTPase-GDP dissociation stimulator 1)
- CAST (calpastatin)
- HLA-DQA1 (major histocompatibility complex, class II, DQ alpha 1)
- LOX (lysyl oxidase)
- TXNDC9 (thioredoxin domain containing 9)
- DEFB1 (defensin beta 1)
- LYZ (lysozyme)
- NT5DC2 (5'-nucleotidase domain containing 2)
- VCAN (versican)
- ALCAM (activated leukocyte cell adhesion molecule)
- CDH2 (cadherin 2)
- RELN (reelin)
- RIOX2 (ribosomal oxygenase 2)
- EPHB2 (EPH receptor B2)
- ELK3 (ETS transcription factor ELK3)
- KRT7 (keratin 7)
- BCAT1 (branched chain amino acid transaminase 1)
- SUMO3 (small ubiquitin like modifier 3)
- PRKD3 (protein kinase D3)
- SUCLG2 (succinate-CoA ligase GDP-forming subunit beta)
- MAL (mal, T cell differentiation protein (MAL blood group))
- FN1 (fibronectin 1)
- ITGBL1 (integrin subunit beta like 1)
- TRAK2 (trafficking kinesin protein 2)
- FLNB (filamin B)
- TSPYL5 (TSPY like 5)
- DPYSL2 (dihydropyrimidinase like 2)
- RAB4A (RAB4A, member RAS oncogene family)
- MOK (MOK protein kinase)
- ZMIZ1 (zinc finger MIZ-type containing 1)
- THBS1 (thrombospondin 1)
- PLOD2 (procollagen-lysine,2-oxoglutarate 5-dioxygenase 2)
- AK4 (adenylate kinase 4)
- HBD (hemoglobin subunit delta)
- AKAP12 (A-kinase anchoring protein 12)
- CAPZA2 (capping actin protein of muscle Z-line subunit alpha 2)
